Gene list: Vhl Deficiency mouse GSE20335 sample 540
Species: Mus musculus
Database: Enrichr library Gene Perturbations from GEO
Study: GSE20335
Set type: genes differentially expressed after knockdown, knockout, mutation or overexpression of the named gene
Resource: http://www.ncbi.nlm.nih.gov/geo/

Up-regulated or higher (249):
Sap18, Rps25, Tmem45a, Snrpd1, Il1rl1, Errfi1, Fosl1, Cox5a, Rpl36a, Xpnpep1, Ldha, Syce2, LOC100504949, Pkm, Timm8a1, Higd1a, Hbegf, Gnl3, Rnf217, Magoh, Gpi1, Ndufa1, Npm1, Col5a2, Cnot7,
Cdkn1a, Arl3, Bdnf, Dipk2a, Amd1, 9630010G10Rik, Gm16374, Tax1bp3, Tmsb10, Coch, Rpl7a, Fau, Prdx5, Pgk1, Hprt1, Ugdh, Ndrg1, Paip2, Cnbp, Hacd1, Vgll3, Eno1b, Vapa, Rnf126, F3,
Vasn, Tlcd3a, Cd44, Mdh2, Pgm2, Pdgfc, Loxl2, Gm10709, Nap1l1, Dpysl3, Mrps17, Mthfd1l, Apln, Ier3, Zfas1, Uchl3, Pla2g4a, Bud31, Sash1, Slc2a1, Gm4076, Rnf145, Ndufv3, Gm6788, Cct6a,
Lonp1, Sra1, Srp72, Ccn2, Ankrd1, Gm13363, Eif3f, Gvin1, Sap30, Dhx15, Shcbp1, Tcp1, Lgals1, Aldoa, Mt2, Rpl14, Bnip3, Cct5, Mrpl18, Sgk1, Galk1, Rhoq, Vldlr, Tmed5, Fhl2,
Ckb, Srp14, Slc16a3, P4ha1, Dap, Rpl10a, Ptgs2, Pfkl, Gm2710, Gm8225, Rpl19, Abcc1, Ak4, Plin2, Pgrmc1, Akr1b1, Hars1, Fam13b, Serpine1, Pabpc1, Rnf6, Neat1, Hk1, Polr2d, Ubc,
Jmjd6, Tpi1, Rpl4, Rbm45, Ndufa2, Grpel1, Ptges3, Pdk1, Pebp1, Tpt1, Cthrc1, Mif, Cox7a2, Nampt, Sap18b, Sat1, Crlf1, Me2, Mxi1, Gtf2e2, Cers5, Hoxc4, Lyar, Arpc2, Elob,
Snrpf, Gapdh, Aimp2, Ccng2, Cops6, Rpl35, Uba52, Cldn12, Hmgb2, Pfn2, Prl2c2, Srp19, Id1, Pttg1ip, Rps24, Anxa3, Kdelr3, Sf3b1, Hspa9, Pdk3, Fam162a, Rpl26, Txnip, Eif1b, Nipal1,
Nrn1, Ppp1cc, P4ha2, Ccne2, Hint1, Gpr15lg, Rpl5, Zfp36l1, Sub1, Bnip3l, Mapk13, Vdac1, Rpl15, Foxg1, Anxa2, Csnk1a1, Plod2, Rps15, Ndrg2, Naca, Hk2, Mt1, Pfkp, LOC100045848, Ppp1cb,
Fgf7, Rpl10, Krt19, Ackr3, Spp1, Eif3e, Dcaf13, Cited2, Zic1, Id2, Pgam1, Tnfrsf12a, Rhob, Lox, Utp3, Lgals3, 3000002C10Rik, LOC630855, 1110038B12Rik, LOC100503055, Dusp1, Polr2b, Timp1, Thbs1, Egln1,
Prelid2, Col3a1, Osr1, Sbsn, Wdr3, Kdm3a, Bsg, Ccn1, Gm12508, Dck, Rheb, Mettl9, Gjb2, Btg1, Haus3, Ifi202b, Hilpda, Eid1, 2410006H16Rik, Map2k1, Gm10268, Cyp1b1, Gm9790, Rpl21

Down-regulated or lower (351):
2310022B05Rik, Acadm, Acsl5, Acta2, Actn1, Actn4, Ahcy, Ahcyl1, Akap12, Akt1, Alyref2, Amfr, Anapc2, Anxa5, Ap1m1, Ap1s1, Apex1, Aprt, Arhgdia, Arl4c, Arln, Asah1, Asns, Asnsd1, Atg3,
Atp5f1b, Atp5pf, Atp6ap2, Atp6v0b, Atp6v0c, Atp6v0d1, Atp6v1a, Atp6v1f, Atp6v1g1, Aurkaip1, B2m, Babam1, Banf1, Basp1, Bex3, Bmp4, Calr, Capn2, Capns1, Carm1, Cavin2, Cbfb, Cbx6, Ccdc80, Ccna2,
Ccnb1, Ccnb2, Cct7, Cd9, Cdc123, Cdk4, Cdkn2b, Cfdp1, Cfl1, Chd3, Chtf8, Ciao2b, Cks2, Clic4, Cltc, Cnn2, Col1a1, Col1a2, Col4a1, Col4a2, Col6a1, Cop1, Copa, Coro1b, Cox4i1,
Coxfa4, Cpne1, Crabp2, Ctdnep1, Ctdsp1, Ctsd, Cul7, Cuta, Cxcl10, Cxcl12, Cyb5a, Cyb5b, Dbi, Dbn1, Dctn2, Ddb1, Dnajc10, Dnpep, Drap1, Dstn, Edf1, Efemp1, Egr1, Eif3i, Eif4g1,
Eif5a, Elovl5, Emp3, Erdr1x, Erg28, Ero1a, Etfb, Fabp5, Fads1, Fam120a, Fasn, Fat1, Fdft1, Fdps, Fh1, Fhl1, Fkbp10, Flna, Flot2, Fnbp1l, Fscn1, Ftl1, Ftl2-ps, Fzd2, Gaa,
Gabarap, Gars1, Gas1, Gcsh, Gdi2, Glmp, Glod4, Glyr1, Gm11702, Gm12481, GM19420, GM19558, GM3601, Gm5643, Gm8096, Gm8203, Gnai2, Gnb2, Gng12, Gpx1, Grina, Grn, Gstp1, Gulp1, H1f0,
H2ax, H3f5, Hcfc1r1, Hdac1, Hdgf, Higd2a, Hmgb3, Hmgcs1, Hmgn2-ps1, Hnrnpa0, Hnrnpu, Hnrnpul1, Hoxd13, Hpcal1, Hspd1, Hspe1, Hsph1, Iars1, Idh1, Idi1, Ifitm3, Igfbp2, Ilk, Ipo9, Jpt2,
Kdelr1, Krtcap2, Lamp1, Lamtor5, Laptm4a, Larp4b, Lbr, Lgmn, LHFP, Lman2, Loxl1, Lrrc59, Lxn, Ly6a, Macroh2a1, Maged1, Map1lc3a, Map1lc3b, Map7d1, Mapk3, Marcks, Marcksl1, Mcm2, Mex3d, Mfsd1,
Mgat4b, Mgp, Mid1ip1, Mknk2, Mlf2, Mmadhc, Mmp14, Mpnd, Mrpl24, Msmo1, Mta2, Psap, Mtch1, Mxra8, Myadm, Myh10, Myo1c, Nab2, Naxe, Ncbp1, Ndufb4, Ndufs2, Ndufs6, Ndufv1, Nedd4, Nfix,
Nherf1, Niban2, Nme2, Nop10, Npc2, Nt5dc2, Nup93, Nutf2-ps1, Oaz1, Odc1, Ogn, Oxct1, Pabpn1, Parp1, Pcbp1, Pcbp4, Perp, Pfn1, Phgdh, Phpt1, Pimreg, Pip4p2, Pisd-ps1, Pitrm1, Pnp,
Pold2, Polr2k, Postn, Ppic, Ppp4c, Prkaca, Prmt2, Prpf8, Prrx2, Cap1, Psmd3, Psph, Ptms, Pxdn, Pmp22, Pycr2, Pygo2, Rab7, Rabggtb, Rcc2, Reep5, Rhoc, Rhou, Rnd3, Rnh1,
Romo1, Rpl22l1, Rragc, Rrm2, Rtl8a, Rtn3, S100a4, Scd1, Scd2, Scpep1, Sdhb, Sdhc, Selenok, Septin11, Serpinh1, Set, Sfxn1, Sgta, Sh3bgrl3, Siva1, Slc7a5, Snrpa, Snrpd2, Acat2, Sparc,
Sptan1, Sptssa, Sqle, Sqstm1, Srebf2, Srm, Srsf1, Ssna1, Stip1, Stmn1, Suclg2, Tagln2, Tbca, Tbcb, Tceal9, Tecr, Tfdp1, Timp2, Tmbim6, Tmem14c, Tmem234, Tmem98, Tmsb4x, Tpm3, Tpp1,
Trappc2l, Trim28, Trir, Tsen34, Tuba1a, Tubb2b, Tubg1, Txndc5, Ubac1, Ube2c, Uhrf1, Uqcrc1, Uqcrfs1, Usp39, Usp5, Vat1, Vcl, Vcp, Vim, Vps35, Washc5, Wdr1, Wdr6, Ybx3, Ywhaq
